Gene set: CD9
Organism: Homo sapiens
Source: Harmonizome dataset CM4AI KOLF21J CRISPRi Gene Perturbation Atlas
Set type: gene perturbation
Association: gene-gene perturbation associations by differential expression of gene A following perturbation of gene B
Measurement: gene expression by RNA-seq
CD9 molecule. This gene encodes a member of the transmembrane 4 superfamily, also known as the tetraspanin family. Tetraspanins are cell surface glycoproteins with four transmembrane domains that form multimeric complexes with other cell surface proteins. The encoded protein functions in many cellular processes including differentiation, adhesion, and signal transduction, and expression of this gene plays a critical role in the suppression of cancer cell motility and metastasis. [provided by RefSeq, Jan 2011] (NCBI Entrez Gene Database, 928)

Increased expression (259):
SLC22A14, TNNI1, PKP1, RASA4B, UMOD, OSR2, PEX14, KCNJ1, PDE7B, PAX8, SLC16A8, NFAM1, TUBB8, OR2A42, PGAM2, SIX3, SIX1, CD274, DNAJC5G, EQTN, AKR7L, SACK1A, SERPINA11, SERPINA10, IGFL2,
TMEM176B, NXPH4, GABRA1, AVPR2, ETV7, ACY3, MYL7, LVRN, ALDH8A1, FGF9, CCDC83, FAM81B, DHRS2, FCGR3B, GALP, IFI27, CPLX1, CPLX4, BHLHE40, NOTUM, GUCY2F, GNAT2, TMEM217, RGPD4, NUDT18,
NUDT11, HBZ, TREML1, ATOH1, ADH6, ANKRD30A, COXFA4L3, CYP2C8, ANO3, ZNF606, GC, LY6H, LY6K, GCSAM, REP15, GATA4, SYT15, MSGN1, TAS1R1, SRGN, ELOVL5, SPMAP1, CIROZ, DAAM2-AS1, RPS21-DT,
NHERF4, PPDPFL, TERB1, H2BC3, CCDC198, SEPTIN14, DDC, PTH1R, TEX2, IL1R1, PTP4A1, APMAP, CATSPER4, CD79B, OR8D1, CD48, PCDHB15, ZNF436, ATP13A4, RS1, DDX43, PVRIG, MSX2, LRIT3, VCX3B,
C7orf57, PLB1, ATP2B3, SPARCL1, LECT2, TBX3, MYH13, IL6, FLT3LG, SCRT1, NPNT, CPED1, SMIM22, MAP3K19, IL21R, CAMK2A, PRM1, TMEM204, SPINK9, CGB7, PCDHGA4, XK, MUC13, SERPINA5, NOX3,
ANKRD63, QNG1, MBOAT4, PCDHGB2, TFAP2A, CTF1, ERICH6, OR56A3, MALT1, CEBPE, EBLN1, S100A14, HHLA2, DHH, PPP1R14C, KCNA7, RSPH9, CCDC70, TRIML1, GJC2, BTG4, FCER1G, FOXS1, EIF4E1B, SIDT1,
NLRP14, LGALS12, NYX, CLEC1A, PNPLA1, PDZRN4, CHRNA2, CHRNA6, KCNV1, TF, SLC6A20, SLC38A8, RGS4, TMPPE, MYH7B, CHKB, GBA3, IRX5, SYTL4, ABCD2, CD80, NAT16, POTEA, ACTR3C, PRAP1,
FZD1, ABHD1, SHOX, IFNK, NRGN, NEUROD4, PSTPIP1, C5orf46, ASCL1, TMEM215, ANXA1, PF4V1, PPP1R3A, DNAJC22, PRSS54, SERPIND1, ZMYND15, GABRD, GPRASP2, NARS2, ANXA3, CNKSR2, HGD, RFFL, CARD6,
GOLGA6L4, ATG10, NUB1, AGPAT5, SMIM41, HIGD1C, MEI1, ZBTB47, REL, RNH1, PPCDC, HEATR1, SEMA6D, GALNT12, ZCCHC3, ACTB, SMIM30, RDH14, POLR1C, LDB2, LSM10, IQGAP1, DRAM1, LPP, UBE2A,
SLC5A5, CUX1, AKT1, EIF4A3, PTGES2, CAMKMT, PMFBP1, TASP1, FAF2, B4GALT2, CEP72, PHF7, BABAM1, CA5B, MLH1, RFK, NUDT3, MUL1, ADSL, UQCC1, HSPA12B, DCTN5, MCAM, TCEA2, OGFR,
PRDX1, PLD5, KIAA1549, NOL4L, TMEM259, ITGA7, UBE2J2, SALL4, GTF3C2

Decreased expression (141):
GABRG3, USP21, TTC39A, RUNDC3B, RPS6KA4, RGL3, DENND4B, RBMXL1, ZNF610, MPZL2, KDM5A, YME1L1, KPNA3, ZNF764, HRK, WFDC10B, GALNT13, CNTNAP1, WSCD2, AGAP3, TTK, VPS16, PPP4R3B, SDCCAG8, MOK,
LINC02762, MTMR7, EVPL, CFAP53, ZNF804B, ZNF441, CAMK1G, POLR1B, CD36, UAP1L1, ABCC3, SAMD15, NTRK1, RSPH6A, NCMAP, FAM3B, FPR3, CD300A, NKX3-1, ZNF792, LRRC73, ZNF575, SLC39A4, NCCRP1, ATG4A,
PADI2, TGM4, NELL1, CD53, POTEJ, RAB3IL1, SPATA32, DDX60, IGFBP7, KLK8, EXTL1, SLC6A12, ARL13A, KCNJ12, TICAM1, KCNJ13, CHST1, KDM4D, AGPAT3, LRIF1, RNF20, UBXN2A, JCAD, HHIP, GPRC5C,
MFSD1, PAFAH1B3, MAPKAP1, PIEZO2, ACSF2, SMIM12, EIF2S3, MYO5C, SMIM29, IL6ST-DT, ELAPOR1, JAG2, FLT3, FAM171A1, SOCS2, RCN1, ADH5, SEL1L3, POLL, CD9, KLHL14, MEIOC, RPGRIP1L, SMO, MCM9,
FAM78B, MAP3K21, FMC1, IGHMBP2, METTL17, DHRS3, DAGLA, CAV2, WDR5B, SLC4A10, HDAC10, SPOCD1, ST3GAL4, SLC25A43, MRGPRF, ACO1, GMPPB, PKP3, SCN4A, UBE2S, DSC2, CHIC1, MARCHF8, ARHGAP27, BMP2,
HS1BP3, KAT6B, KCNG3, TIGD1, RPP21, CARHSP1, UBQLN1, SNAPIN, CHRM5, ZNF483, SLC12A2, MBTPS1, SLC35B1, PIDD1, CCT6B, CDKL1
